Organism: Homo sapiens
Source: Enrichr library RNA-Seq Disease Gene and Drug Signatures from GEO
Set type: genes differentially expressed between conditions of a GEO RNA-seq study
Resource: http://www.ncbi.nlm.nih.gov/geo/

Up-regulated or higher (498):
NOL8, OASL, TIMCC, MT-CYB, NPIPB5, HUWE1, TMA7, CCT5, SCD, DHCR7, TARS1, JUP, MYL12A, THBS1, PPP2CA, CEP350, RPL37, PML, CAVIN1, RPS9, UTP6, IFIT5, ZC3H11A, AMOTL2, MGAT4B,
EEF1G, MYO19, KPNB1, UPF3B, SLC39A1, NHP2, ANXA5, RPL27, SPTAN1, SLFN5, SAMD9L, RPL26, DUSP3, VASP, FADS1, STAT1, C1QBP, PRKAA1, DFFA, ZNF598, SURF6, CCN1, SAR1A, MKI67, TM4SF1,
CRK, EHBP1L1, TNFRSF12A, SLC2A1, RPS11, TSC22D1, MAMDC2, CDC37, AEN, FKBP9, TRPM7, SLC25A6, AHNAK, CCT3, IFIT3, RPL7L1, EIF2S2, RACK1, TUBA1C, VDAC2, ANP32A, SAMD9, KRT17, NCOA7, TUFT1,
AHCTF1, BCLAF1, MTRNR2L8, BIRC6, IFIH1, DDX21, DKC1, PDE4D, TMX3, PACSIN2, AP2B1, SF3B2, ADAMTS1, YES1, PDHA1, EIF5, TLN1, EIF4B, FLNB, CHCHD2, PSME2, LGALS3BP, DNAJA1, WDR3, EIF4G2,
CNP, PLEKHM2, SPATS2L, IFIT2, LY6E, MAPK1, MCMBP, RBM39, APOL6, STAT6, KRT80, CHD2, ACIN1, NT5C3A, HSPA1A, REXO4, TPM3, OSMR, RPS3, ATF4, HLA-E, IFI6, MYOF, TRAP1, SP110,
KRT7, CHD3, SHISA5, CDKN2A, SMG5, SAFB, MRTO4, DDX60, EIF3J, TAP1, GNL3, SEC11A, PIP5K1A, MTRR, BRIX1, TRANK1, SGK1, RRP7A, CAPNS1, H2BC12, STAT2, EPB41L1, ZNFX1, HLA-B, SZRD1,
PPP2R5C, AC010970, FKBP4, PARP12, IFITM3, HK2, CNDP2, GANAB, MT-ND4, EBNA1BP2, RPL3, AGRN, SPINK6, RBBP6, DDX42, STAT3, MT-CO3, SYNCRIP, EXOSC10, SHC1, EIF1, RPL32, HSPA8, RPL21, STX16,
SLC4A2, DARS1, TUBA1B, TPR, CCT6A, CLDN1, POLR1A, PARP14, FGF2, CLTA, PATL1, LIMCH1, HERC6, ITPR3, XBP1, ADAR, MT-ND4L, RIMKLB, RIGI, CEP170B, IFI44, RTRAF, DDX18, RSAD2, OXCT1,
MYO10, LAMA5, RPL13A, RAB31, USP18, PLK2, AKAP12, PON2, H2AZ1, GSTP1, PLAGL1, OFD1, ARF1, DPP7, IRF9, MTA2, GADD45A, LAP3, NOTCH2, ECE1, IFI16, ETS2, U2SURP, DDX27, PGAM1,
MT-ND5, MORF4L2, RND3, SMOC1, GBP3, MX2, WARS1, RPL17, PMAIP1, TBC1D9B, KLF6, MYL9, NAV2, IFITM1, MT-ATP6, NIBAN2, TNPO2, NUMA1, CDC42SE1, SAMHD1, WWC1, MX1, CCN2, SLC25A37, CHORDC1,
NT5C2, OXSR1, TNIP1, RPL9P8, CDC20, CCT8, POLR2B, CRIM1, SH2D4A, PRPF19, ACTR3, PYGL, PPIB, VCL, SP100, MT-ND6, PES1, GOLGA8A, FUBP3, DDX60L, MAP4, HELZ2, SDC4, ZYX, FERMT2,
MTRNR2L12, TXLNA, NOC3L, RICTOR, ST3GAL1, CSRP1, UQCRC1, SLC39A10, XRCC6, LRRC59, CIZ1, RP11-572P18, HSPA9, EIF6, SPTBN2, CBX1, TNRC18, NOL6, CCAR2, ABCF1, PRPF6, TAP2, APOL2, ZBTB38, SLC71A1,
CTPS1, TTC17, IFIT1, SLC39A7, AARS1, SRRT, NAA10, RPL7A, SMC1A, PUM2, DSP, OAS2, NUCLEOLIN, THRAP3, IFI44L, REV3L, MT-ND3, PARP9, BST2, OAS1, EIF2AK2, NPM1, MT-ND1, EIF3B, HLA-C,
MGLL, RAP1B, SRCAP, UBA52, PARP10, YWHAG, SCRIB, BAG1, GRINA, ACTL6A, MTCH1, PTBP1, ATAD3A, ZBTB35, ATP1B1, CNOT12, WDR73, TNS4, PRUNE2, CAP1, UBP1, SLC43A3, F3, MT-CO1, TENT5A,
TPM4, HMGA1, RRBP1, RFC3, PEA15, MT-CO2, NUP205, LRRC75A, YEATS2, DNAJC11, EIF4A1, PLSCR1, EPB41L2, CSNK1E, SEC31A, MYL12B, SOD2, NBPF19, BRD2, RANGAP1, GOLGA8B, KIAA0040, EIF3D, KRT18, GPATCH4,
SLC22A5, PNPT1, SBDS, DTYMK, TUBB, RNF149, TCOF1, PRPF3, ISG15, POLR1E, EFCAB14, GOLGA2, OTUB1, EIF4H, STIP1, NOP2, RNPS1, PRRC2B, RSL1D1, MTRNR2L1, RPS18, MCL1, CAPRIN1, OAS3, PHGDH,
EEF1B2, NBPF14, AK2, EIF2S3, USP5, EFEMP1, PNP, KRT8, GBP1, ENO1, IFI27, TPM1, NOP58, PABPC1, RPL14, SUCLG1, COTL1, LITAF, SCARA3, IFRD1, SERF2, PIP4K2B, KIF2C, SLC3A2, G6PD,
CCDC86, GDA, DTX3L, ZC3HAV1, DRAM1, RAB6A, IDE, CD55, UBC, API5, L1CAM, TGM2, GTPBP4, MUC16, TRIM25, SRP9, EIF3A, MT-ND2, LRPPRC, RPL19, CALM2, IRAK1, TRIM14, CLIC1, BFAR,
DOCK5, UTP14A, AFAP1, RPS15A, EMC1, NACA, ATF3, PRRC2A, PSMA2, ARPC4, PLBD2, ANKRD1, GOLGA3, LMNA, SMARCA5, B2M, SQSTM1, PALLD, HSP90AB1, MED10, ZFP91, HLA-A, NUP58, DDX3X, NFKB2,
SNF8, OGFR, HP1BP3, ANXA3, CKS1B, CLIP1, RPL23A, WDR5, NUP160, NUP188, TSR1, PCBP2, PKN2, CEBPZ, ACTN4, TRIO, TRIM21, RPL12, PUF60, BRD9, TMBIM1, NBPF10, NPR3

Down-regulated or lower (497):
AC090094, ACACA, ACTB, ACTN1, ACTR2, ADAM10, ADAM12, ADAM9, AGO1, AGPS, AHNAK2, AKR1B1, AKR1C3, ALCAM, ALDH3A2, ALDOA, ANKLE2, ANKRD11, ANKRD17, ANXA1, ANXA2, AP2S1, AP4E1, APP, AQR,
ARF3, ARHGAP11A, ARHGAP5, ARL6IP1, ASCC3, ASPH, ASPM, ATL3, ATP1A1, ATP2B1, ATP2B4, ATP2C1, AURKA, BASP1, BAZ1B, BMP2K, BMS1, BOD1L1, BPNT2, BRCA1, BTAF1, BTBD1, BZW1, BZW2, CAB39,
CALM1, CALR, CALU, CANX, CAPN2, CAPZB, CARS2, CAST, CAV1, CBX3, CCDC50, CCND1, CCPG1, CCT4, CD109, CD276, CD44, CD59, CDC23, CDC7, CDH2, CDK5RAP2, CDKN2C, CENPF, CFL1,
CHCHD3, CHD4, CHST3, CKAP5, CLCN3, CLSTN1, CLTC, CNBP, CNIH1, COL12A1, COL4A1, COL4A2, COL5A1, COPA, COPS2, COX4I1, CPD, CPS1, CSDE1, CSE1L, CSNK2A1, CSTF2, CTNNA1, CTNNB1, CTSZ,
CTTN, CUL3, CUL4A, CYB5R3, DAG1, DCTN1, DDB1, DDX1, DDX24, DDX39B, DDX54, DENND5B, DHCR24, DHX33, DLD, DMXL2, DNAJC13, DNAJC7, DNM1L, DNM2, DOCK7, DROSHA, DSG2, DST, DSTN,
DTL, DUSP14, DYNC1H1, ECPAS, EEF1A1, EFTUD2, EGFR, EIF3L, EIF4G1, EIF4G3, ELP2, EPRS1, EPS8, EXOC5, EZR, FAM107B, FAT1, FBN1, FHL2, FLNA, FLNC, FN1, FNBP4, FOSL2, FSTL1,
FTH1, FTL, FUCA2, FUS, G3BP1, GALNT2, GAPDH, GHITM, GIGYF2, GLG1, GLOD4, GLUD1, GNAI2, GNAI3, GNAS, GNB1, GNG12, GNS, GOLGA4, GPC1, GPD2, GPI, GRB10, GSPT1, GSR,
GTF2I, HACD2, HDLBP, HEATR1, HECTD1, HEG1, HERC2, HERC4, HIF1A, HMG20A, HMGN2, HMGXB3, HNRNPA1, HNRNPA2B1, HNRNPA3, HNRNPC, HNRNPD, HNRNPH1, HNRNPL, HNRNPM, HNRNPR, HS6ST2, HSD17B4, HSDL2, HSP90AA1,
HSP90B1, HSPA4, HSPD1, IARS2, ICE1, ICMT, IGF1R, IGF2R, IGFBP7, IGSF3, IL6ST, ILF2, IMPDH2, INPPL1, IPO7, IPO9, IQGAP1, IREB2, ITGA11, ITGA2, ITGA5, ITGA6, ITGAV, ITGB1, IVNS1ABP,
JADE2, JPT1, KDM1A, KDM5A, KIF1C, KIF3B, KIRREL1, KLF13, KPNA1, KPNA2, KPNA4, LAMB1, LAMC1, LAMP2, LAPTM4B, LASP1, LDHA, LDHB, LHFPL2, LIMS1, LIN7C, LMNB1, LMO7, LPGAT1, LRRK1,
LY6K, MACROH2A1, MAP1B, MAP4K4, MAPK6, MAPKAP1, MCAM, MCM3AP, MCM4, MDN1, MEGF9, MET, MGST1, MPRIP, MPZL1, MSN, MT1E, MT2A, MTCH2, MTDH, MTMR12, MTMR2, MTPN, MYH9, MYO5A,
NAA15, NAA50, NAP1L1, NCAPG2, NCBP1, NCOR1, NDC1, NDST1, NDUFS1, NF1, NME2, NPEPPS, NQO1, NR1D2, NRDC, NSD1, NSUN2, NUCKS1, NUP155, NUP214, NUP50, NUP98, ODC1, ONECUT2, OPA1,
OSBPL9, OTULIN, P4HB, PAICS, PAPPA, PARVA, PBRM1, PCYT1A, PDCD6IP, PDHB, PDIA4, PEG10, PFKP, PGD, PGRMC1, PHF3, PHKB, PHTF2, PKM, PLEC, PLOD1, PLOD2, PMEPA1, POLA1, PPP1CB,
PPP6R3, PRC1, PRDX1, PRRC2C, PRSS23, PSAP, PSMA5, PSMD14, PSMD2, PSMD5, PSME3, PTDSS1, PTGES, PTGFRN, PTP4A2, PTPN11, PTPN12, PUM1, QARS, QKI, QRICH1, QSER1, RAB14, RANBP2, RAP1GAP2,
RC3H2, RCN2, RDX, RECQL, RER1, RHOA, RHOBTB3, RLIM, RNF145, RNF169, ROBO1, ROCK1, ROCK2, RPL4, RPL8, RPLP1, RPN1, RPN2, RPS19, RPS24, RTN4, S100A10, S100A6, SAP30BP, SARAF,
SDCBP, SDHA, SEC14L1, SEC61A1, SEMA3C, SERBP1, SERPINE2, SET, SETD7, SETX, SF3B1, SF3B3, SGMS2, SIGMAR1, SIN3A, SKIC3, SKP1, SKP2, SLC16A1, SLC25A46, SLC25A5, SLC26A2, SLC30A1, SLC38A1, SLC38A2,
SLC38A5, SLC39A14, SLC44A2, SLC6A6, SLC7A5, SLC7A6, SMAD2, SMARCC1, SMC2, SMC4, SMG1, SMS, SMU1, SNRNP200, SNX3, SPTBN1, SRP14, SSB, SSR1, ST13, STT3B, TANC2, TARDBP, TAX1BP1, TBCA,
TBL1XR1, TES, TGFBI, TIMP2, TIMP3, TJP1, TKT, TM7SF3, TM9SF2, TM9SF3, TMEM123, TNC, TNPO1, TOMM20, TOP1, TOP2A, TOP2B, TOPBP1, TPM2, TPX2, TRAK2, TRAM2, TRIM37, TRIM44, TRIP12,
TSLIG3B, TTC3, TXLNG, TXNDC5, TXNRD1, U2AF2, UACA, UBA1, UBAP1, UBAP2L, UBE2D3, UBE2E1, UBE2H, UBE2K, UBE2Z, UBE4B, UBR4, UGDH, UGGT1, UHMK1, UQCRH, USP22, USP33, USP7, VCP,
VDAC1, VIM, VMP1, VPS13A, VTA1, WASF2, WDR43, WDR82, WNT5A, XPO1, XPO6, XPO7, XRCC5, YARS1, YBX1, YWHAB, YWHAE, YWHAQ, ZFR, ZMPSTE24, ZNF644, ZZEF1

Gene list: Firre Embryonic stem cells Knockout GSE45157
Study: GSE45157
